AF-16-IB77_0.1uM
Homo sapiens, Harmonizome dataset NIBR DRUG-seq U2OS MoA Box Gene Expression Profiles

Dose=0.1uM, Sew2871, S1PR1 agonist;Lysophospholipid edg1 (S1P1) Receptor Agonists targeting S1PR1 (Novartis, 4077460)

Link: https://pubchem.ncbi.nlm.nih.gov/compound/4077460
Set type: drug perturbation
Association: gene-drug perturbation associations by differential expression of gene following drug perturbation
Measurement: gene expression by RNA-seq

Increased expression (9):
- RPL32 (ribosomal protein L32)
- TNNT1 (troponin T1, slow skeletal type)
- PPDPF (pancreatic progenitor cell differentiation and proliferation factor)
- SF3B6 (splicing factor 3b subunit 6)
- CFH (complement factor H)
- CFHR1 (complement factor H related 1)
- PPY (pancreatic polypeptide)
- TIMM8B (translocase of inner mitochondrial membrane 8 homolog B)
- SNRPD2 (small nuclear ribonucleoprotein D2 polypeptide)

Decreased expression (15):
- WBP11 (WW domain binding protein 11)
- PRRC2B (proline rich coiled-coil 2B)
- COQ5 (coenzyme Q5, methyltransferase)
- SMNDC1 (survival motor neuron domain containing 1)
- FBXL16 (F-box and leucine rich repeat protein 16)
- CDC42 (cell division cycle 42)
- UBE2N (ubiquitin conjugating enzyme E2 N)
- CNBD2 (cyclic nucleotide binding domain containing 2)
- CEP57 (centrosomal protein 57)
- ARL6IP1 (ARL6 interacting reticulophagy regulator 1)
- MTSS2 (MTSS I-BAR domain containing 2)
- PMEPA1 (prostate transmembrane protein, androgen induced 1)
- LGALS3 (galectin 3)
- SLC35F5 (solute carrier family 35 member F5)
- MAN2B1 (mannosidase alpha class 2B member 1)
